STL321288
Homo sapiens, Enrichr library Proteomics Drug Atlas 2023

Set type: proteins whose abundance changes after treatment with a compound
Resource: https://www.nature.com/articles/s41587-022-01539-0

Up-regulated or higher (149):
SDR16C5, COL6A1, MLLT3, MT1X, APOBEC3G, ZNF814, ERO1B, ABLIM2, FAM219B, EMC10, MT1E, MINDY2, SLC19A2, RPL36A, SLC25A28, SH2D5, TIMM22, AGPAT4, TRAK1, KIAA1958, SLC30A1, FICD, ZBTB45, PRELID1, IFIT1,
NUDT14, PRNP, MYBPC1, PDE4DIP, HAPLN3, MYO1G, BBS4, PREX1, ELOVL6, TMEM106C, LRP10, GOLGA4, CTSB, IFITM3, DPY19L2, PTP4A2, BTN2A1, ADCK1, AKIRIN2, TBC1D12, ADCY6, PLPP2, SH3GLB1, GDF15, WNT16,
TRIML2, SAXO6, THSD4, CYBA, TOX2, RNF19B, CYP24A1, RBMS1, FTH1, KMT2C, SEPTIN5, PALM, CEBPZOS, P3H2, NFE2L3, CYP4F22, KIAA0232, APOB, GKAP1, DHRS1, DEPTOR, ZNF8, CRLF1, ONECUT2, PDCD4,
CTBS, B4GALT5, SLC25A38, TADA2A, TIMM23B, CD63, CDC14A, SGSM1, CKM, GRB14, SLC38A2, RABGAP1L, PLXNA3, PTP4A1, VCAN, TNFSF9, SAMD4A, SYNPO, PIP, DYNC2LI1, ANTXR1, ENPP5, ABHD2, CDK10, HMGXB3,
MSMO1, NUDT7, TSPAN31, HM13, ADAT2, RASA4, DNM1, ADGRG1, PLEKHA8, LTBP3, SLC7A2, INO80D, SQLE, EPB41L1, TMBIM6, HMGCR, CELSR1, ZNF623, STARD4, UCHL5, TMEM260, IGSF8, RHOBTB3, SLC30A7, USB1,
TPPP, TET3, ACSL6, PLCB4, PTTG1IP, LRIG2, RFXAP, RPLP1, AREL1, MSRB2, NFAT5, FBXO17, HSPA8, ZNF566, SLC22A23, LTBP1, PPP1R12B, FTL, NOTCH3, DLG1, TMEM231, VCPKMT, CILP2, SLC1A3

Down-regulated or lower (143):
COA5 B3GNT3 LMAN2 FUNDC1 ZNF444 PLAAT3 DKK1 ANTKMT RUBCN MAZ ITGB1BP1 CAPN15 SGO1 TSPAN14 POFUT4 GALNT4 UCK1 ERN1 TREX1 HEXIM2 SIMC1 PLSCR1 PLIN2 RITA1 PPTC7
TSPAN5 SLC25A21 KIF2C MGA ONECUT3 OTUB2 FOXJ2 ZNF564 VIM IFNAR1 CD320 PLEKHA6 PCLAF TEDC2 PSEN2 HAUS1 CCNI COL6A3 MED29 COX10 SLC3A2 MCRIP2 TPM4 ODC1 ZDHHC18
SHCBP1 ASAH1 POLR2J SNX21 ABCA12 SUMO2 SMPD1 SLC30A9 HLA-F MADD CDC20 CALU SLC30A3 NAP1L1 ANKRD12 STIL ICOSLG BRF2 TAF1D NAAA MZT2B NIPA2 UCK2 CDC6 GID8
TTLL4 NOS1 FOXRED2 NRBP2 AADAT FBXL8 SPEG TOB2 IL27RA MAP3K11 SLC6A9 PTMA PTK6 IFI30 NET1 TLL2 SLC35F2 FAN1 GALNT14 BET1L POLE4 ZNF567 GMCL2 ERG28 TIMCC
ULBP3 NFKBIB CENPH COA4 EPHA5 YAF2 PCNX1 SERF2 TRAIP SLC16A6 SLC43A2 E2F8 BORA SH3YL1 HDDC3 LYRM1 NME6 NEU1 IQCE BCL2L12 TTYH2 AEN GAB1 ADAMTS14 ATP6V1F
RTN4R ZDHHC23 ALKBH5 PABPC1 LIPT1 JPT1 HLA-E SDHAF3 AFG1L SPOPL VAV1 ASB13 FASTKD3 TECPR1 TOP2A ZC3HAV1 ZNF101 CGRRF1
